# BRD-K72296840

Organism: Homo sapiens
Source: Harmonizome dataset LINCS L1000 CMAP Chemical Perturbation Consensus Signatures
Set type: small molecule perturbation
Association: gene-small molecule associations by differential expression of gene following small molecule perturbation
Measurement: gene expression by L1000 assay

Increased expression (192):
NINL DPY19L2P2 GRIA2 KDM5B KIF5C ZNF85 MIR9-1HG GABRB1 NMB PFKP MPO SLC4A4 ACTR3B CIB1 APBA2 ZNF43 ZER1 NCAN SLCO1C1 LRRC14 TSPOAP1 NR3C2 GALNT12 FUT9 FIG4
ARHGAP17 AZU1 PCNT ZNF253 POLE MPP1 CAPG MYL1 PDXDC1 ARHGEF9 SLC26A10P KIAA0586 SULT1A2 ZNF93 EIPR1 ZNF280A OGFOD2 CD177 ZNF117 ACTN1 KCTD5 ZNF107 ARHGAP44 MS4A3 LTA4H
ASMT PHLPP2 SPINT2 PFKFB2 FAM184A ZCCHC2 RNASE2 ARHGEF18 MGAT4A GGA1 HIC2 SCAPER LTF WWOX BCL11A DGKD ILF3 LYZ FAM171A1 EPCIP IQGAP2 NCKAP1L KIF4A ADCY2 GSPT1
CPVL PIEZO1 SLC20A2 CASP9 CD83 KDELR3 RND2 SIDT1 INPP5A PRTN3 HMGN1 MCM10 KCNA4 CTSG JOSD1 CLIC3 AHCYL2 FCER1G MTMR14 TSHR WAS PPP6R3 ZC4H2 HIF3A MXRA8
MAPK10 SULT1A1 KLHL23 DEFA4 BCR CEACAM8 POFUT2 THSD7A SLC9A5 CROCCP2 ABAT PASK BMP8A HPCAL1 DPP6 PGD GSTM4 IGBP1 PLOD2 ADAM22 SLC9A1 UCHL1 GTF3C1 RHOF GGA2
ABCD4 QSOX1 QTRT1 RETN CLCA4 BLM ELANE TUFM ABCB7 CLEC16A CCL17 RPS28 ABCG2 ZNF197 AKR1B1 SLC25A36 GCNT2 HINFP PLCH1 ATF7IP2 SCMH1 MTCH1 MAGEB2 USP24 REEP2
CFAP44 NCAM1 HSP90AA1 ARMCX1 TSPAN7 MTARC1 POLR2L ALOX5AP INTS11 DEXI ZNF292 CPED1 GABBR1 LZTR1 UBA52 SOD1 SOX11 ATP1B3 PRDM2 GCG DLG4 STX4 KLF2 TRIP11 CAMP
H2AX PLXNA3 NPHP4 ATP2B4 CD28 ATAT1 NSUN5 CNGA3 MNX1 PHF21A GABRD NDRG3 MBTPS1 TSPYL4 ZNF254 ZNF257 NPIPA1

Decreased expression (240):
ANXA9, TIMP1, CFH, CAPZA1, ADH5, ASCC3, MMP10, TSHZ2, IL37, AADAC, SOCS2, TFAP2A, GPR87, DEFB4A, ATG3, UPB1, FUT1, F9, VTN, SNAI2, KCNK15, FETUB, PRR15L, C6, TIMM17A,
SERPINA5, PSMD5, CD19, UFM1, C7, ITIH1, HYAL1, F10, ALG5, IGF1, GADD45A, HAO1, NNMT, CFHR5, ABCA12, CFHR4, ROBO1, LIMS3, IL36G, OSR2, DYNC1LI1, MMP19, C8B, PTHLH, PTGS2,
LACTB2, TREX2, KNG1, C8G, TRIM22, RNF39, HPR, RNF43, RPS27L, NPPC, ADH1B, UTP11, CFHR2, CYP4F2, KCNB2, SEMA3C, ZMAT3, CETN3, STK10, ERBB3, CCDC102B, BAAT, CTSF, C4BPA, PLG,
MRPS31, ANGPTL8, MRPS15, MYDGF, IL36RN, OBP2A, TDO2, LAMA2, CPN2, PTPRU, FOXA2, CFI, SUCLA2, PMCH, WBP4, DAPP1, TFR2, ELOVL6, ALOXE3, ITGB8, DUSP11, KPLCE, VEGFD, APCS, PON1,
TWIST1, ARTN, LGALS14, SERPINA10, PHLDA3, TNFRSF8, AFM, INSL3, NOD2, C8A, GCNT4, AQP9, SPIDR, FGL1, TIMM17B, DSG3, ADGRG2, GRM4, CFB, RARRES2, TNFRSF10B, SLC38A4, TGM1, PODNL1, C4BPB,
UGT2B4, TSSK2, ABCB4, HAPLN2, TYMS, PDHA2, POLR1B, DPYS, PSG1, DCHS1, TNNT1, SERPINC1, PIEZO2, TMEM176B, HAL, IL1R1, SPON2, KCNA1, NECTIN1, SP140, ZNF701, EFCC1, MYL2, CYP2C8, EBI3,
MGMT, PRRG3, DSC1, NT5M, PTPN2, FASTKD3, TLR2, TMPRSS6, POU3F3, TACO1, THBS2, ELAC2, MRPL41, PTPRG, LCE2B, NRG1, RASSF9, VGLL3, PPIL6, ALDH1A3, TEAD3, FRMPD1, PNPO, NFYB, CDC42EP3,
AGXT, CARD10, DKK2, TMOD2, TMEM39A, ALX4, SOD3, FGF20, SLC34A2, ALPK1, PKD1L1-AS1, GCKR, ASPA, ATP5PB, DSTYK, ATPAF2, RBBP8, CYP3A7, HP, IL20RA, CLDN1, GJA5, TMUB2, SP2, IBA57,
CYP2U1, GSDME, IL18BP, NBR2, PRKACA, KLHL28, OR2H1, RDH14, ZNF721, AMOTL2, CLDN11, AOX1, HSD17B8, TLR6, APOC3, GNAT2, GABRR1, PROS1, AKR1C4, INHBB, CPB2, ETNK2, RTN2, F2, PFKFB1,
TRIAP1, ALPP, NTRK1, SLC13A4, C1R, HFE, ADH1A, SERPINB7, LILRA1, GFOD1, OTC, PRKAA1, F13B, LECT2, HSD17B1
